Gene list: AURKA
Species: Homo sapiens
Database: Harmonizome dataset CM4AI KOLF21J CRISPRi Gene Perturbation Atlas
Description: aurora kinase A. The protein encoded by this gene is a cell cycle-regulated kinase that appears to be involved in microtubule formation and/or stabilization at the spindle pole during chromosome segregation. The encoded protein is found at the centrosome in interphase cells and at the spindle poles in mitosis. This gene may play a role in tumor development and progression. A processed pseudogene of this gene has been found on chromosome 1, and an unprocessed pseudogene has been found on chromosome 10. Multiple transcript variants encoding the same protein have been found for this gene. [provided by RefSeq, Jul 2008] (NCBI Entrez Gene Database, 6790)
Set type: gene perturbation
Association: gene-gene perturbation associations by differential expression of gene A following perturbation of gene B
Measurement: gene expression by RNA-seq

Increased expression (345):
PWWP3B, OLFM3, HCLS1, LSM11, ABHD15, LOC102723564, FAM217A, CDH9, PARP10, MMP20, PLD6, BMP2, NCR1, CYP1B1, B3GNT4, NSG2, TMOD1, LMO2, PABPC4L, FNDC7, PIWIL2, YAF2, KCNMB1, CNTNAP4, BANK1,
SEPSECS, SMYD5, KBTBD12, MICAL2, FRMPD4, BHLHE41, CD38, ADGRL4, LRRC26, FXYD7, GRIK1, KCND3, ZFP37, GDA, SYT7, GDPD5, FBXO15, IQCN, CDH26, GABRB2, GAL3ST1, CEBPD, FBXO4, GPR183, GTSF1,
DEF6, NPSR1, SULT1A2, OTX1, LILRB3, BMP1, ADAMTS18, HNRNPA1L2, EGFL6, GABRA1, H2BC7, LIPT1, OC90, GATA3, NDP, NCCRP1, TSPAN10, PLEK2, MYO1A, OVCH1, KIAA2012, PLK3, HES2, GRM1, TPRX1,
TRPV3, TRPV1, TP53INP1, NLRP10, SETSIP, SLC10A6, EHBP1L1, FAM110D, SP140, WDR31, SOX21, PITPNM1, PRB1, ARHGDIB, SCARA3, CATSPER2, PIGZ, S1PR1, CD7, FGF23, DNAJC5G, INAFM1, TLE6, CACNA1G, OR51B5,
MSX1, PEX12, FAM78A, THPO, DSG1, CYP2F1, RHOBTB2, SPMIP11, CHRD, TNFRSF19, IRF4, PCDHB16, MYH15, AP5S1, SLC12A1, SOX10, UNC13C, NCF2, SLC4A9, TNFSF14, TRPC3, LENG9, PROB1, TMEM171, MSS51,
S100G, OPLAH, SLC12A5, PON3, NIPSNAP3B, PRRT4, SLC46A1, HEATR4, HEATR6, IL22RA1, CYTIP, PRICKLE4, DHDH, C6orf118, LACC1, MAGEA4, ADAMTS15, BMP8A, CORIN, ANKRD65, FAM209A, CALHM5, CABCOCO1, CDK20, GRIN3B,
CCDC73, P2RX3, KLK13, PCDHA13, FABP12, KLK4, SVOP, NTMT2, CFAP77, CBX4, HSPA1L, FAM163B, IL21R, LHFPL1, CCN5, CALHM2, HPX, CCDC198, CALB2, ARG1, SPACA9, TREH, MOB3C, HERC6, USP35,
SERPINB3, ESPNL, CASQ1, IFT70A, ACSS1, PLA2G5, SNAP91, FCER1G, HLA-DQB1, CFP, CFD, ART3, SPDYE10, WDR13, EFCC1, H4C2, GFRAL, SLC32A1, SLC6A20, ZNF497, CTRB1, STPG4, AKR7A3, CATSPERZ, RAB27B,
LOXHD1, MYLK4, FAM240C, FAM222A, XKRX, DGAT2, ANKRD2, MYCBPAP, ZBED6, TRPM1, C4orf33, AQP1, DUSP1, SLC7A8, SP100, FAM53A, ABCA12, ACKR4, CLCNKA, GPNMB, ALLC, MYOZ1, NEURL1, LMNTD2, OXER1,
ZNF404, NTNG2, KCTD4, APOBEC3H, PADI2, GREM1, ZNF469, LPIN3, PLCZ1, SLC24A4, ABHD1, NCR3LG1, ALX1, FNDC5, FNDC9, DDC, PAMR1, RGS11, DYDC1, EXTL1, C6orf163, VEGFD, PRSS3, SLC9B1, PNLIPRP2,
KRT222, NBPF8, C4orf51, PKLR, LDB3, CHAD, TMEM154, NGFR, OSCP1, NFKBIB, BSN, CREBRF, GJC3, GLA, CYP19A1, IGFLR1, SERP2, SHISA9, SFI1, TSPAN5, NRBF2, NCK2, LIMA1, UFSP1, HSD17B8,
VEGFC, ACSL1, WDR72, EXD1, PPP1R36, LAMB2, RUNX2, LINC02762, CD247, CAVIN1, GET1, BNIP3, TRAPPC2B, TTL, TXNDC9, KIAA0040, ZNF136, TUT1, TCEAL5, BDP1, UTP11, CRABP1, OGA, ERCC6L, MRPL2,
FPGS, DCAF13, MSMO1, FXN, SRSF12, RB1, OGFRL1, SLAIN1, HARS1, KLHL36, P3H2, IPO13, QKI, CCN2, PXMP2, EIF3E, TRAM1, POLR1H, ATF6, METTL17, PCNX3, NEK9, GREB1, CHN2, TRERF1,
AGMAT, CDKN3, SMIM7, SPTSSB, IDH3A, RAD54L2, PPIL4, PAIP2, GAMT, LARP1B, CAMSAP2, TNIK, RACGAP1, ZNF331, ACSL4, P2RY14, C19orf44, IFT25, TYW3, TMEM69

Decreased expression (201):
FAM174A, TGDS, PARP12, JRKL, GTF2B, PTPN6, H2AC7, ZNF823, LIMS2, APCDD1L, RP1L1, ZNF285, AHNAK, DYDC2, ZNF570, PLAT, TGFBR3L, LTBP3, CCM2, BAIAP2, RAI1, RPS18, SEMA6C, GPATCH11, IL23A,
TCL1B, ATAD3C, NR4A1, AKR1C1, HAUS5, TACC1, CRIP2, NUDT8, MAFF, PRCD, CD302, PM20D1, ZNF311, FRMPD3, MN1, NDST3, NME8, NUDT19, TNXB, MAGEE1, ALDOA, LRRN3, MAPK4, FKBP6, CRYBA1,
CRYBA4, CFAP44, MDH1B, LRP2BP, FGF1, KIFAP3, LYG1, TAP1, RIPOR3, PACRG, KCTD17, RIBC2, ZNF624, FLRT1, EID3, MCOLN1, PHLDB2, EIF2AK1, POLK, NNT, GRK5, ZFP41, PRRX2, MEF2D, MOB2,
GALNS, SLC26A6, MIS18BP1, RCAN1, SMPD4, TSPAN7, PEX19, GPANK1, CDCA8, ZNF41, RBM18, CD63, AASDH, TTC3, UHRF1, ATP5PD, KCNG3, TRAF3IP2, VPS50, MIER1, MYH14, FAM151B, BRCC3, LIMD1, VRTN,
TANGO2, RUMY2, SLC35F4, EIF4EBP2, CSNK1D, NTMT1, REPS2, NOP58, TLCD4, RELL1, ARHGEF2, ZNF654, EHMT1, ADPRS, NMT1, UBE2J2, ANP32A, CBX1, DIPK2A, GNA14, STK17B, MEF2A, PLXNB2, ATG16L1, DBI,
DTX1, DUSP5, RAB19, KBTBD4, ZNF888, RASL11B, SYT17, DCHS2, GK, COX20, NSFL1C, C1orf115, PTPRO, UBQLN4, FXYD1, ABHD3, GOT2, LRPPRC, PCDHA10, ZNF480, PGAM1, INKA2, DGAT1, SLC25A11, DPM3,
SLC35C1, ZNF584, PDE12, HMSD, ADARB2, UBOX5, TMEM129, PAN2, POLR3G, PTK2B, KCNMB3, NIPAL2, HCN3, SENP8, TEP1, MDFIC, CACNB1, YIF1B, ZNF488, MROH9, STEAP1, GRK4, RHBDF1, PLCE1, SULT2B1,
KIFC3, JMJD6, SUSD4, ZNF114, RDH10, PRRG3, ESRRB, METTL27, SMYD2, RHPN1, KCNK6, WFDC10B, STOML2, H1-5, CPN1, BCDIN3D, STAT4, TSPEAR, OLFML2A, FUCA1, MYO1H, NBPF9, SEMA3D, GNAZ, RALGAPB,
STC2
